CPC006 HCC515 24H-emetine dihydrochloride hydrate (74)-0.63
Homo sapiens, Enrichr library LINCS L1000 Chem Pert

Set type: genes differentially expressed after treatment with a drug or compound
Resource: https://clue.io/

Up-regulated or higher (95):
- ABCA5 (ATP binding cassette subfamily A member 5)
- ACSL3 (acyl-CoA synthetase long chain family member 3)
- ADAP2 (ArfGAP with dual PH domains 2)
- AGFG1 (ArfGAP with FG repeats 1)
- AMACR (alpha-methylacyl-CoA racemase)
- AMDHD2 (amidohydrolase domain containing 2)
- ANGPTL2 (angiopoietin like 2)
- ANKEF1 (ankyrin repeat and EF-hand domain containing 1)
- ANP32E (acidic nuclear phosphoprotein 32 family member E)
- APBB1 (amyloid beta precursor protein binding family B member 1)
- ARHGAP28 (Rho GTPase activating protein 28)
- ARHGEF3 (Rho guanine nucleotide exchange factor 3)
- ASMTL (acetylserotonin O-methyltransferase like)
- ASXL2 (ASXL transcriptional regulator 2)
- ATG4B (autophagy related 4B cysteine peptidase)
- ATPAF2 (ATP synthase mitochondrial F1 complex assembly factor 2)
- BAG4 (BAG cochaperone 4)
- BAHCC1 (BAH domain and coiled-coil containing 1)
- BAP1 (BRCA1 associated deubiquitinase 1)
- BHLHE40 (basic helix-loop-helix family member e40)
- BLM (BLM RecQ like helicase)
- BRCC3 (BRCA1/BRCA2-containing complex subunit 3)
- C6orf120 (chromosome 6 open reading frame 120)
- CA14 (carbonic anhydrase 14)
- CAPZA2 (capping actin protein of muscle Z-line subunit alpha 2)
- CAV1 (caveolin 1)
- CAV2 (caveolin 2)
- CCDC6 (coiled-coil domain containing 6)
- CD52 (CD52 molecule)
- CEACAM8 (CEA cell adhesion molecule 8)
- CEP57 (centrosomal protein 57)
- CFLAR (CASP8 and FADD like apoptosis regulator)
- CHRNA4 (cholinergic receptor nicotinic alpha 4 subunit)
- CKB (creatine kinase B)
- CNMD (chondromodulin)
- CNOT7 (CCR4-NOT transcription complex subunit 7)
- CRHR1 (corticotropin releasing hormone receptor 1)
- CSNK2A1 (casein kinase 2 alpha 1)
- CXCR4 (C-X-C motif chemokine receptor 4)
- CYP3A7 (cytochrome P450 family 3 subfamily A member 7)
- CYP4A11 (cytochrome P450 family 4 subfamily A member 11)
- DCAF6 (DDB1 and CUL4 associated factor 6)
- DCAF8 (DDB1 and CUL4 associated factor 8)
- DDO (D-aspartate oxidase)
- DDX28 (DEAD-box helicase 28)
- DNASE1L1 (deoxyribonuclease 1 like 1)
- DOCK4 (dedicator of cytokinesis 4)
- ECH1 (enoyl-CoA hydratase 1)
- EDRF1 (erythroid differentiation regulatory factor 1)
- EGF (epidermal growth factor)
- ERAP1 (endoplasmic reticulum aminopeptidase 1)
- ESRRA (estrogen related receptor alpha)
- FAM149B1 (family with sequence similarity 149 member B1)
- FAM153A (family with sequence similarity 153 member A)
- FDFT1 (farnesyl-diphosphate farnesyltransferase 1)
- FGA (fibrinogen alpha chain)
- FGF5 (fibroblast growth factor 5)
- FGF6 (fibroblast growth factor 6)
- FNDC3A (fibronectin type III domain containing 3A)
- FTSJ1 (FtsJ RNA 2'-O-methyltransferase 1)
- GABRB3 (gamma-aminobutyric acid type A receptor subunit beta3)
- GINS2 (GINS complex subunit 2)
- HCG4B (HLA complex group 4B)
- HLF (HLF transcription factor, PAR bZIP family member)
- HOMER2 (homer scaffold protein 2)
- HOXA10 (homeobox A10)
- HSPA9 (heat shock protein family A (Hsp70) member 9)
- KCNK1 (potassium two pore domain channel subfamily K member 1)
- MCFD2 (multiple coagulation factor deficiency 2, ER cargo receptor complex subunit)
- NALF2 (NALCN channel auxiliary factor 2)
- NPC1 (NPC intracellular cholesterol transporter 1)
- NUBP2 (NUBP iron-sulfur cluster assembly factor 2, cytosolic)
- PCK2 (phosphoenolpyruvate carboxykinase 2, mitochondrial)
- PCLAF (PCNA clamp associated factor)
- PHGDH (phosphoglycerate dehydrogenase)
- PIGB (phosphatidylinositol glycan anchor biosynthesis class B)
- PRR7 (proline rich 7, synaptic)
- PWP1 (PWP1 homolog, endonuclein)
- PYGL (glycogen phosphorylase L)
- R3HDM4 (R3H domain containing 4)
- RAB3GAP2 (RAB3 GTPase activating non-catalytic protein subunit 2)
- RAD50 (RAD50 double strand break repair protein)
- RNASEH2A (ribonuclease H2 subunit A)
- SH3BP5 (SH3 domain binding protein 5)
- STUB1 (STIP1 homology and U-box containing protein 1)
- SYK (spleen associated tyrosine kinase)
- TCERG1 (transcription elongation regulator 1)
- TIMP2 (TIMP metallopeptidase inhibitor 2)
- TMEM109 (transmembrane protein 109)
- TOMM70 (translocase of outer mitochondrial membrane 70)
- TP53I11 (tumor protein p53 inducible protein 11)
- TSC22D3 (TSC22 domain family member 3)
- USP6NL (USP6 N-terminal like)
- XPNPEP1 (X-prolyl aminopeptidase 1)
- XPO7 (exportin 7)

Down-regulated or lower (233):
HLA-DQB1, IGF2R, PDLIM1, ADAMTS8, DOT1L, KAZALD1, TRAPPC6A, FHL1, NR0B2, RRP1B, GNPAT, KCNJ12, USP22, GINS3, PMPCA, BMP10, CPA4, NPL, DCPH1, ENSA, KLHL22, BFSP2, COPS7B, SLC14A2, ANAPC5,
RRN3, IL16, PTPRF, DICER1, PATZ1, APOE, EFCAB14, IDUA, ATAD2, BCL6, STXBP2, ZNHIT6, PTK2, THRA, DNASE2, AKTIP, CPSF7, BTF3P11, COPB2, DBR1, LDAH, BLCAP, CHCHD7, BRAP, GNAQ,
AURKA, IL17RC, DUSP7, MSX1, DNPH1, ARFGEF1, EPAS1, ZNF638, HSPH1, YRDC, ADAR, FAM135A, ABHD2, CENPC, BMAL1, ZNF783, EML3, OSER1, APBA1, GRIN1, ACAA2, MELK, DNAH3, CEP68, ATP6V0A1,
ADH5, EID1, BLOC1S1, APBB2, PLS1, ADGRV1, ATG4B, PTPN21, GOSR2, BLNK, FKBP1A, ZXDB, ASCL1, GRID2, ARHGEF18, ETAA1, ATF7IP, AMZ2, FRS2, SNCA, ST3GAL6, CNOT4, CPN2, MAPKAPK5-AS1, GYS1,
DNAJC9, CRTC3, ETHE1, GFRA3, REEP4, GABRP, NR2F6, ITGB3, CNPY2, ADRA1A, RNF34, FLAD1, BICD2, ITSN1, ACHE, BRD3OS, IQGAP1, COPS8, PAF1, IGHM, LBR, CAD, CASP1, CTNNAL1, RRP8,
CLOCK, GNG5, PMP22, RPA1, IGFALS, RREB1, MEST, FOXO4, MACF1, ELP4, CLASP2, CHST5, ZWILCH, SGF29, AGGF1, DLK2, BZW1, GID8, CD80, CRY2, IL27RA, IDS, SYNRG, HESX1, GRK6,
TRIM2, PUF60, QTGAL, EDNRA, SCCPDH, PKLR, CBLL1, GNB1, MRPL12, GRM1, PNLIPRP1, COMMD8, COLGALT2, CYP51A1, PMAIP1, PEX11A, ZNHIT2, NPEPL1, HNRNPD, INVS, ABHD5, MARS1, PHC1, CYB5B, FBXO11,
NAV2, C1orf35, CLSTN1, DMWD, CRISP3, CDC27, NPBWR2, BTG4, RETREG2, PNLIPRP2, CTRB2, ZNHIT3, NR0B1, H2BC8, IL22RA1, ADAMTS2, CRKL, ANGEL2, RARB, CCDC144A, RPL39L, FMO2, VCAN, FBXO24, ZNF79,
RMC1, CFAP410, NKAPD1, CHN1, PAX8, GFPT1, HFE, PMM2, ABCF3, TIMCC, CLU, CAPN3, CBLB, CRK, COL4A3, ITGA2B, RBM15B, KDM4C, AOX1, KIF1B, GAL, DPT, EPOR, MVP, HSPA1A,
FAM114A2, DPF2, FERMT2, ABHD4, GPR161, MLN, EPS8, APRT
